Organism: Homo sapiens
Source: Harmonizome dataset LINCS L1000 CMAP Signatures of Differentially Expressed Genes for Small Molecules
Set type: small molecule perturbation
Association: gene-small molecule associations by differential expression of gene following small molecule perturbation
Measurement: gene expression by L1000 assay

Increased expression (123):
1060P11.3, ABL1, ACOX2, ADH1B, AHSG, AKR1C1, ALDH6A1, AMACR, ANG, APOA2, APOC1, APOC2, APOE, APOM, ATP10A, BAG6, BDH1, C1RL, C5, CALCOCO1, CAMLG, CCNB1IP1, CDK5RAP3, CFB, CIDEB,
COQ8A, CSNK2A2, CST1, CTDSP2, CYFIP2, DEPP1, DST, EDEM1, EIF4B, EPS8, ERBB2, ERBB3, F12, FAXDC2, FGG, FMO5, FOLR1, FOXN3, FOXO4, GAS6, GDPD5, GLS, GOLGA8A, GOLGA8B, GOLGA8H,
GRN, GSDMB, HDAC6, HMGCS2, HP, HSD17B11, IGBP1, IGFBP1, IRS2, ITIH3, KLHL24, LETMD1, LGALS8, LONP2, LTBP3, MINDY1, MTSS1, MVP, MXI1, NBR1, NIPSNAP1, NPDC1, NR4A2, OGT, PABPC3,
PCK1, PCMTD2, PDCD4, PHYH, PLAC8, PNRC1, PRAME, PRKCA, PYGL, R3HDM2, RAB17, RAP1GAP, RBKS, RELN, RGN, RPL38, RPS11, SERPINA3, SERPINA5, SLC16A7, SLC26A2, SLC35E2B, SLC67A1, SNHG32, SORBS2,
SORBS3, SPATA20, SPSB3, SPTBN1, ST3GAL6, ST6GAL1, SULT1A1, SULT1A2, SULT2A1, SYNE3, TF, TFPI, TM7SF2, TMEM45A, TPP1, TSC2, TSPAN31, TWF2, TXNIP, UGT2B28, VTN, WDR45, WDTC1

Decreased expression (150):
ADAM9, ADM, ANXA1, ANXA3, AREG, ATAD2, ATF3, AURKA, BID, BIRC5, BRCA1, BTG3, BUB1, CA2, CAV1, CCNA2, CD24, CDC20, CDC25A, CDC42, CDC6, CDCA4, CDK1, CDKN3, CENPA,
CENPN, CENPU, CEP55, CETN2, CKS1B, CKS2, CLU, COL1A1, COL1A2, COL3A1, COL6A3, CPE, CSRP2, CSTA, CXCL10, DBF4, DCN, DLGAP5, DONSON, DPT, DSCC1, DTL, DYNLT1, E2F8, EAF2,
ECT2, EFEMP1, EREG, EZH2, EZR, F3, FABP5, FEN1, FOSL1, GAL, GINS1, GINS2, GJA1, GLIPR1, GTSE1, H2AX, HAT1, HILPDA, HJURP, HMGB2, HOPX, IGFBP7, IGL, KIF11, KIF15,
KIF20A, KIF4A, KPNA2, KRT19, KRT8, LRRC17, LUM, MAD2L1, MAP7, MCAM, MCM10, MCM4, MCM6, MELK, MKI67, MLLT11, MYBL2, MYL9, NCAPG, NCAPG2, NEK2, NIBAN1, NUSAP1, ODC1, PAK1IP1,
PALLD, PBK, PCLAF, PDGFRA, PEA15, PHLDA2, PHTF2, PLK4, PNP, POLE2, POLR2L, POSTN, PPP1R3C, PTHLH, PTN, RANBP1, RFC3, RFC5, RRM1, RRM2, S100A4, S100A6, SDF2L1, SFN, SHCBP1,
SKP2, SMC4, SPARC, SPARCL1, SPC25, STMN1, TAGLN, TAX1BP3, TK1, TMPO, TOP2A, TPX2, TRIP13, TUBA4A, TUBB2A, TUBB3, TUBB4B, TUBB6, TYMS, UBE2C, UBE2S, UFD1, VRK1, YKT6, ZWINT

Gene list: BRD-K42918627_GSK-2126458_HEPG2_24_h_3.33_um
